Set: CPC012 MCF7 24H-BRD-K88964386-10.0
Species: Homo sapiens
Database: Enrichr library LINCS L1000 Chem Pert
Set type: genes differentially expressed after treatment with a drug or compound
Resource: https://clue.io/

Up-regulated or higher (42):
TCF12, PPFIBP2, FERMT2, AKR1C3, PATJ, INPP5B, GOLGA2, ITGB6, PPIA, COL4A3, POU3F2, FBLN2, ATP6V0A1, IL27RA, PTPN22, ABI2, FRMPD1, NEU2, COCH, ADCK2, ZXDB, ADA, NPHP4, IL22RA1, ZXDC,
KLK10, SPDL1, HTR3A, ZWILCH, KNL1, CNPPD1, NOP14-AS1, ITGB5, LHCGR, KCNF1, EDA, XK, ALDH1A3, ARHGEF7, NPY, ZWINT, CEP85

Down-regulated or lower (46):
DPP4, ZYX, GNB2, ZPBP, FLJ11292, DHRS2, ZNF84, ZSCAN12, CYP1A1, KXD1, ASPH, FAM13A, ZNHIT1, AASDHPPT, CRYZ, TNFRSF4, RIPOR1, RFC2, ZNF839, ZZEF1, ZNF821, IFNA2, BLK, HADHA, ZP2,
AOX1, POLR1HASP, STEAP1B, ZNF93, ZSCAN16, ANKRA2, ANKRD2, AMPD3, HLF, TLE1, DCAF6, ZRSR2, ZNRF4, CDHR1, GNPDA1, CETN3, EML3, PMM2, ERAP1, CHRNG, HDGFL3
